CPC013 NPC 24H-BRD-K49865102-10.0
Homo sapiens, Enrichr library LINCS L1000 Chem Pert

Set type: genes differentially expressed after treatment with a drug or compound
Resource: https://clue.io/

Up-regulated or higher (47):
- AAGAB (alpha and gamma adaptin binding protein)
- ADH5 (alcohol dehydrogenase 5 (class III), chi polypeptide)
- AFF1 (ALF transcription elongation factor 1)
- ALOX5AP (arachidonate 5-lipoxygenase activating protein)
- APMAP (adipocyte plasma membrane associated protein)
- AVEN (apoptosis and caspase activation inhibitor)
- CACNB2 (calcium voltage-gated channel auxiliary subunit beta 2)
- CBX3 (chromobox 3)
- CCDC25 (coiled-coil domain containing 25)
- CDC14A (cell division cycle 14A)
- CDC14B (cell division cycle 14B)
- CMAS (cytidine monophosphate N-acetylneuraminic acid synthetase)
- CORO1A (coronin 1A)
- CYP2E1 (cytochrome P450 family 2 subfamily E member 1)
- DECR2 (2,4-dienoyl-CoA reductase 2)
- DMWD (DM1 locus, WD repeat containing)
- DNAJC6 (DnaJ heat shock protein family (Hsp40) member C6)
- DYNLL1 (dynein light chain LC8-type 1)
- ELF5 (E74 like ETS transcription factor 5)
- EZH1 (enhancer of zeste 1 polycomb repressive complex 2 subunit)
- G3BP1 (G3BP stress granule assembly factor 1)
- HLA-DRA (major histocompatibility complex, class II, DR alpha)
- HSPA1L (heat shock protein family A (Hsp70) member 1 like)
- HUS1 (HUS1 checkpoint clamp component)
- IFNA2 (interferon alpha 2)
- IFNGR1 (interferon gamma receptor 1)
- IGF1R (insulin like growth factor 1 receptor)
- INPP4B (inositol polyphosphate-4-phosphatase type II B)
- ITPR1 (inositol 1,4,5-trisphosphate receptor type 1)
- JAK2 (Janus kinase 2)
- JPT2 (Jupiter microtubule associated homolog 2)
- MRPL24 (mitochondrial ribosomal protein L24)
- NPAS1 (neuronal PAS domain protein 1)
- NPR1 (natriuretic peptide receptor 1)
- NR3C1 (nuclear receptor subfamily 3 group C member 1)
- NRIP1 (nuclear receptor interacting protein 1)
- NRSN2 (neurensin 2)
- NRTN (neurturin)
- OXA1L (OXA1L mitochondrial inner membrane insertase)
- PMS2P3 (PMS1 homolog 2, mismatch repair system component pseudogene 3)
- PTGDR (prostaglandin D2 receptor)
- SCYL3 (SCY1 like pseudokinase 3)
- TBC1D13 (TBC1 domain family member 13)
- TCF12 (transcription factor 12)
- TM4SF1 (transmembrane 4 L six family member 1)
- TMEM230 (transmembrane protein 230)
- TMEM94 (transmembrane protein 94)

Down-regulated or lower (75):
- ABCC3 (ATP binding cassette subfamily C member 3)
- ABHD5 (abhydrolase domain containing 5, lysophosphatidic acid acyltransferase)
- ACSBG1 (acyl-CoA synthetase bubblegum family member 1)
- ADAMTS7 (ADAM metallopeptidase with thrombospondin type 1 motif 7)
- ADCK2 (aarF domain containing kinase 2)
- ADGRA2 (adhesion G protein-coupled receptor A2)
- ADI1 (acireductone dioxygenase 1)
- AKR1C1 (aldo-keto reductase family 1 member C1)
- AKT1 (AKT serine/threonine kinase 1)
- AMACR (alpha-methylacyl-CoA racemase)
- ANK2 (ankyrin 2)
- APEH (acylaminoacyl-peptide hydrolase)
- ARHGAP33 (Rho GTPase activating protein 33)
- ARHGAP35 (Rho GTPase activating protein 35)
- ARMCX6 (armadillo repeat containing X-linked 6)
- ASPH (aspartate beta-hydroxylase)
- ATP2A3 (ATPase sarcoplasmic/endoplasmic reticulum Ca2+ transporting 3)
- ATP6V1F (ATPase H+ transporting V1 subunit F)
- BHLHE40 (basic helix-loop-helix family member e40)
- BNIP3L (BCL2 interacting protein 3 like)
- C2CD2L (C2CD2 like)
- CA4 (carbonic anhydrase 4)
- CALU (calumenin)
- CAPG (capping actin protein, gelsolin like)
- CASP10 (caspase 10)
- CD84 (CD84 molecule)
- CDKN2D (cyclin dependent kinase inhibitor 2D)
- CEBPD (CCAAT enhancer binding protein delta)
- CEP68 (centrosomal protein 68)
- CLEC7A (C-type lectin domain containing 7A)
- CLU (clusterin)
- COL10A1 (collagen type X alpha 1 chain)
- COL16A1 (collagen type XVI alpha 1 chain)
- COLGALT2 (collagen beta(1-O)galactosyltransferase 2)
- CREB1 (cAMP responsive element binding protein 1)
- CSGALNACT2 (chondroitin sulfate N-acetylgalactosaminyltransferase 2)
- DHX9 (DExH-box helicase 9)
- DMAC2 (distal membrane arm assembly component 2)
- DTNA (dystrobrevin alpha)
- ECPAS (Ecm29 proteasome adaptor and scaffold)
- EDNRB (endothelin receptor type B)
- EHD1 (EH domain containing 1)
- EIF5A (eukaryotic translation initiation factor 5A)
- ENSA (endosulfine alpha)
- EVL (Enah/Vasp-like)
- FAM149B1 (family with sequence similarity 149 member B1)
- FAM8A1 (family with sequence similarity 8 member A1)
- GNA11 (G protein subunit alpha 11)
- GPR65 (G protein-coupled receptor 65)
- GTF3C2 (general transcription factor IIIC subunit 2)
- GYS1 (glycogen synthase 1)
- HAVCR1 (hepatitis A virus cellular receptor 1)
- HBB (hemoglobin subunit beta)
- HDAC6 (histone deacetylase 6)
- HOXB8 (homeobox B8)
- KDELR2 (KDEL endoplasmic reticulum protein retention receptor 2)
- KIAA0319L (KIAA0319 like)
- LINC01565 (long independently transcribed non-coding RNA 1565)
- LOC100505650
- LPAR2 (lysophosphatidic acid receptor 2)
- MCFD2 (multiple coagulation factor deficiency 2, ER cargo receptor complex subunit)
- MIA2 (MIA SH3 domain ER export factor 2)
- MICALL1 (MICAL like 1)
- NEUROG3 (neurogenin 3)
- PRG4 (proteoglycan 4)
- PRR5 (proline rich 5)
- PSMA7 (proteasome 20S subunit alpha 7)
- PUF60 (poly(U) binding splicing factor 60)
- SNHG20 (small nucleolar RNA host gene 20)
- TBC1D9 (TBC1 domain family member 9)
- TGFBR2 (transforming growth factor beta receptor 2)
- UTP25 (UTP25 small subunit processome component)
- XYLB (xylulokinase)
- ZXDB (zinc finger X-linked duplicated B)
- ZXDC (ZXD family zinc finger C)
